Organism: Homo sapiens
Source: Harmonizome dataset LINCS L1000 CMAP Signatures of Differentially Expressed Genes for Small Molecules
Set type: small molecule perturbation
Association: gene-small molecule associations by differential expression of gene following small molecule perturbation
Measurement: gene expression by L1000 assay

Increased expression (42):
TIPARP, IER3, PSAP, CD55, CLDN3, HMGCS1, IGFBP5, CHAC1, MYC, MMP7, DDIT4, TKT, FADS1, NUPR1, CYP51A1, PSAT1, ME1, MSMO1, LDLR, NUCB2, RARRES1, CSGALNACT1, VIM, HMOX1, SCGB2A2,
SLC38A1, DHCR7, ASNS, SCGB1D2, ASS1, VTCN1, CYP1B1, TSC22D3, INSIG1, ELANE, HMGCR, MGP, VAT1, SCD, SERPINE2, TRIB3, SCGB2A1

Decreased expression (14):
ANGPT1, BTG3, DDX3Y, DKK3, EIF1AY, FABP5, FXYD3, GZMB, KDM5D, MSH6, NOTCH1, RPS4Y1, RRS1, ZNF586

Gene set: BRD-K45818044_-666_MCF7_6.0_h_10.0_um
